Compound: dipivefrine
Species: Homo sapiens
Database: DSigDB
Evidence: expression signature from Connectivity Map microarrays

Down in HL60 cells (24):
ACTR2, APP, CASP2, CCL3, CCL3L1, CCL3L3, CCL4, CLIC4, COPA, CTH, DCTN5, DHX9, EIF1AX, EIF5A, EMP1, ENO1, EPRS1, ERLIN1, HGF, MAGOH, MCM4, NXT2, STIP1, UBE2J1

Up in HL60 cells (35):
ACTG1P4, AMY1A, AMY1B, AMY1C, AMY2A, AMY2B, ARL4C, ATP2A3, AXL, BEX1, CD86, COL4A2, CREM, DNAH17, DOCK4, DUSP4, EPB41L3, FLRT2, FTH1, FTH1P5, GABARAPL1, GABARAPL3, KYNU, LOC100506718, MED15,
NR4A2, NR4A3, OLR1, PLSCR1, RAB31, SAT1, SDC2, SLC16A10, SPTAN1, THBS1

Down in PC3 cells (1):
- SERPINE1 (serpin family E member 1)

Up in PC3 cells (12):
- ABCA1 (ATP binding cassette subfamily A member 1)
- ATF3 (activating transcription factor 3)
- CD55 (CD55 molecule (Cromer blood group))
- CEMIP (cell migration inducing hyaluronidase 1)
- CTH (cystathionine gamma-lyase)
- GPRC5A (G protein-coupled receptor class C group 5 member A)
- IL33R (interleukin 33 receptor)
- ISG20 (interferon stimulated exonuclease gene 20)
- PTGES (prostaglandin E synthase)
- PTHLH (parathyroid hormone like hormone)
- SMOX (spermine oxidase)
- STC1 (stanniocalcin 1)
